Organism: Homo sapiens
Source: Enrichr library LINCS L1000 Chem Pert
Set type: genes differentially expressed after treatment with a drug or compound
Resource: https://clue.io/

Up-regulated or higher (33):
ABCC5 ADCK2 ADH5 ALG12 APMAP APOC4 AQP7 ASGR2 ASH1L ASRGL1 BHLHE40 BRCA2 CCDC92 CDC42EP4 CDHR1 COL4A3 COMMD8 COPE CPNE6 CYP2A7 FGA FKBP1A HLA-DRA HNRNPA3 IDUA
IFT81 IGF2BP2 LGI1 LOX PDGFRL SMNDC1 SNCA TMEM230

Down-regulated or lower (30):
RPL3, S100A13, DNAH3, BCAT1, FCAR, TUBB6, TIMELESS, HAGH, WASHC3, SYNE2, C2orf68, DOCK6, SATB1, UBR5, ITIH3, C2orf72, EFR3B, ENOPH1, EIF2B3, WIPF2, VCAN, EBP, AKR1C1, DNAJA2, CACTIN,
ASGR1, SGF29, TM9SF3, MYCBP, AOAH

Set: CPC010 MCF7 24H-BRD-K56024573-10.0
